Organism: Homo sapiens
Source: Harmonizome dataset CM4AI KOLF21J CRISPRi Gene Perturbation Atlas
Set type: gene perturbation
Association: gene-gene perturbation associations by differential expression of gene A following perturbation of gene B
Measurement: gene expression by RNA-seq

Increased expression (226):
PVRIG, TNFSF4, SCEL, ZNF705A, NTN5, LRRC72, TAS1R2, C9, PCDHGB4, PCDHGA3, POU4F1, STAP1, MMP10, F5, TOMM20L, MAJIN, NFILZ, H2BW2, TWIST1, PPP1R3A, SLC30A4, ADH1C, DIRAS2, SIGLEC9, SIGLEC7,
FFAR4, TNFSF15, OR51A4, PNMA5, DPEP2, SOX14, PCDHB1, CD163, TNFSF10, MYOM2, SP7, RNASE9, LVRN, IL23R, SPACA5, PAX9, TRPC5OS, TAS2R10, TAS2R13, TMEM89, CRX, OR5AR1, TNFRSF9, STRA8, CEACAM21,
RXRG, FGL2, MAGEA9, NANOS2, ABCA8, ABCA9, LOC124906892, HTR3C, ABCC11, APOBEC3H, STMN4, CMA1, ERVW-1, DEFB108B, PHF24, CALHM5, CFAP97D1, GARIN6, PPDPFL, TUBB8B, H2BC12L, RNF186, CCDC42, MOV10L1, OR52A5,
SERPINA11, PI16, VTN, CD6, TMPRSS11F, CFHR3, PTTG2, PCDHA8, LOC124903317, OR51B5, PTP4A1, C1orf162, SLC45A2, C1QTNF8, TCF23, GJD2, CIMAP1B, FIBIN, OR14J1, OTOP2, DNTT, ZNF541, C16orf78, NKX6-1, OR3A1,
HAVCR1, GOLGA6A, IL26, DMRT2, MLN, EDN3, CTAGE4, DSC1, SHOX2, CH25H, PATE4, LRRC46, FAM135B, HLA-DQA2, CDH19, MORC1, PRSS57, MAGEA12, FCAR, CLEC18A, BTG4, SLC36A2, TMEM156, PDK4, LY6G6C,
ITGAM, CXCR6, TMEM45B, BIN2, XCR1, CASQ2, CALML6, NUTM2B, TAS2R50, NUTM2A, APOL1, OR1M1, PIK3R6, HPGDS, TOMM22, CYB5A, HTRA2, CEBPB, TNKS2, BBS9, CHST1, SPTB, KLHL4, ADH4, COX6C,
SLC25A38, BTBD9, GNAQ, ZNF606, FHL2, LMNB2, LARP4B, PRUNE2, PCGF3, GPC5, HS3ST2, TSPYL1, KLKB1, ECEL1, DNTTIP2, PTGES3L, EFCAB9, BNC2, HDAC9, ZNF831, ABCC9, KCNIP3, HES3, SLC28A3, MDFIC2,
AMPD1, ABLIM1, OMD, IWS1, EHMT1, ZNF415, PBK, TFB2M, GPR63, ADGRL3, GGTA1, LIN54, GPR176, CAND2, VWA8, PDHA1, CA1, CSNK1G2, C19orf33, MUS81, EXOC4, DCTN5, TAF15, YY1AP1, ZNF585B,
SPATA1, MMADHC, MTFR2, CATSPERQ, N4BP1, NPFFR2, CADPS, PDHB, NOP14, PLPP5, STXBP2, CCDC6, MYNN, CFAP410, PREX1, SLC52A1, MGST2, ZBTB10, CRABP2, CLINT1, FAM227B, FAM171B, ATF6, RCAN2, CIMAP3,
CDC25A

Decreased expression (101):
- MLIP (muscular LMNA interacting protein)
- ACAN (aggrecan)
- SCIMP (SLP adaptor and CSK interacting membrane protein)
- GABRR1 (gamma-aminobutyric acid type A receptor subunit rho1)
- SMIM47 (small integral membrane protein 47)
- HIC1 (HIC ZBTB transcriptional repressor 1)
- RPL21 (ribosomal protein L21)
- FASN (fatty acid synthase)
- LY6G5C (lymphocyte antigen 6 family member G5C)
- HSD17B13 (hydroxysteroid 17-beta dehydrogenase 13)
- PSAP (prosaposin)
- ACE2 (angiotensin converting enzyme 2)
- TMEM86B (transmembrane protein 86B)
- TMEM86A (transmembrane protein 86A)
- PSD2 (pleckstrin and Sec7 domain containing 2)
- IL16 (interleukin 16)
- MAP1LC3C (microtubule associated protein 1 light chain 3 gamma)
- CPHXL (cytoplasmic polyadenylated homeobox like)
- IZUMO3 (IZUMO family member 3)
- FSCN2 (fascin actin-bundling protein 2, retinal)
- MCHR1 (melanin concentrating hormone receptor 1)
- FGF17 (fibroblast growth factor 17)
- PLVAP (plasmalemma vesicle associated protein)
- TBATA (thymus, brain and testes associated)
- ASPA (aspartoacylase)
- FAM3D (FAM3 metabolism regulating signaling molecule D)
- SPAG8 (sperm associated antigen 8)
- FAM9B (family with sequence similarity 9 member B)
- HILPDA (hypoxia inducible lipid droplet associated)
- GDPD4 (glycerophosphodiester phosphodiesterase domain containing 4)
- ENTPD2 (ectonucleoside triphosphate diphosphohydrolase 2)
- TWSG1 (twisted gastrulation BMP signaling modulator 1)
- ANPEP (alanyl aminopeptidase, membrane)
- PRPS2 (phosphoribosyl pyrophosphate synthetase 2)
- ACTR3C (actin related protein 3C)
- RAB11FIP2 (RAB11 family interacting protein 2)
- KDM1B (lysine demethylase 1B)
- KCNQ5 (potassium voltage-gated channel subfamily Q member 5)
- ABHD10 (abhydrolase domain containing 10, depalmitoylase)
- CDK3 (cyclin dependent kinase 3)
- POLR3E (RNA polymerase III subunit E)
- AKR1E2 (aldo-keto reductase family 1 member E2)
- NXPH2 (neurexophilin 2)
- RPS29 (ribosomal protein S29)
- EMILIN1 (elastin microfibril interfacer 1)
- IL7 (interleukin 7)
- FKBP1B (FKBP prolyl isomerase 1B)
- SSTR2 (somatostatin receptor 2)
- CSNK2B (casein kinase 2 beta)
- PIR (pirin)
- PNMA1 (PNMA family member 1)
- IGFL3 (IGF like family member 3)
- JAML (junction adhesion molecule like)
- SLC4A9 (solute carrier family 4 member 9)
- TIE1 (tyrosine kinase with immunoglobulin like and EGF like domains 1)
- RASD1 (ras related dexamethasone induced 1)
- ZFP57 (ZFP57 zinc finger protein)
- CD101 (CD101 molecule)
- AMH (anti-Mullerian hormone)
- HEPHL1 (hephaestin like 1)
- FRMPD2 (FERM and PDZ domain containing 2)
- ZNF211 (zinc finger protein 211)
- PSMB10 (proteasome 20S subunit beta 10)
- NNAT (neuronatin)
- C3orf52 (chromosome 3 open reading frame 52)
- DDX39A (DExD-box helicase 39A)
- FAM124A (family with sequence similarity 124 member A)
- SPTSSA (serine palmitoyltransferase small subunit A)
- RAB14 (RAB14, member RAS oncogene family)
- RPS21 (ribosomal protein S21)
- HLA-A (major histocompatibility complex, class I, A)
- CENPT (centromere protein T)
- TRIAP1 (TP53 regulated inhibitor of apoptosis 1)
- MYL9 (myosin light chain 9)
- CPLANE1 (ciliogenesis and planar polarity effector complex subunit 1)
- DUSP11 (dual specificity phosphatase 11)
- NAPRT (nicotinate phosphoribosyltransferase)
- EPHA4 (EPH receptor A4)
- CACNG4 (calcium voltage-gated channel auxiliary subunit gamma 4)
- GFOD1 (Gfo/Idh/MocA-like oxidoreductase domain containing 1)
- NELFB (negative elongation factor complex member B)
- RFC2 (replication factor C subunit 2)
- ALOX5 (arachidonate 5-lipoxygenase)
- PYROXD2 (pyridine nucleotide-disulphide oxidoreductase domain 2)
- NKAIN2 (sodium/potassium transporting ATPase interacting 2)
- CHN2 (chimerin 2)
- CYGB (cytoglobin)
- KBTBD12 (kelch repeat and BTB domain containing 12)
- TMEM222 (transmembrane protein 222)
- CDC23 (cell division cycle 23)
- RPS10 (ribosomal protein S10)
- LHPP (phospholysine phosphohistidine inorganic pyrophosphate phosphatase)
- EFCAB13 (EF-hand calcium binding domain 13)
- BEND7 (BEN domain containing 7)
- JPT1 (Jupiter microtubule associated homolog 1)
- FKBP14 (FKBP prolyl isomerase 14)
- DYNC1H1 (dynein cytoplasmic 1 heavy chain 1)
- AKAP7 (A-kinase anchoring protein 7)
- BCHE (butyrylcholinesterase)
- SIGMAR1 (sigma receptor chaperone 1)
- RND3 (Rho family GTPase 3)

Set: MIDEAS
mitotic deacetylase associated SANT domain protein (NCBI Entrez Gene Database, 91748)
